Silenced gene: SMYD4
Species: Homo sapiens
Database: CM4AI KOLF21J CRISPRi Gene Perturbation Atlas, Harmonizome

Up-regulated genes (261):
ACTL10, ADAD1, ADAM20, AKIP1, ALX4, ANO3, APOBEC3G, ARGFX, ARHGEF38, ARL5C, ART3, ATP13A4, ATP2B3, ATP6V1C1, B3GNT4, BANF1, BDKRB2, BEST2, BHLHE40, BIN2, BLVRA, BMP5, BRICD5, BTBD16, C12orf60,
C1QL2, C1QTNF12, C5orf15, C6orf58, CA4, CABP4, CACNA1I, CALR3, CAMK2B, CATSPERQ, CBX4, CCDC87, CCL5, CCN6, CD164L2, CD22, CFAP263, CHAD, CLDN5, CLEC1A, CLRN2, CNTNAP4, CRHR1, CRTAM, CST1,
CSTL1, CXCL14, DAND5, DAPK2, DCAF12L1, DEFA5, DGAT2L6, DLX3, DLX4, DNTTIP2, DRC12, DSG1, DYDC1, EEF1A2, EMP1, ENPP3, ENTPD8, EPPIN, ERFL, FAM131C, FGF13, FGF8, FHIP2B, FNDC7, FOXN4,
FSD2, GABRR1, GALNT9, GALR2, GC, GDPD3, GHRH, GLB1L, GMNC, GNA15, GPC4, GPR150, GPRC5D, GPX6, GRHL3, GSC, H2BC10, H4C12, HAPSTR2, HAS3, HES3, HIVEP3, HLA-DRA, HPS6, HSD17B13,
HTR1A, HTR6, IFI6, IFIT2, IGFL2, IL12A, IL1R1, INTS1, IPCEF1, IZUMO3, KCNA7, KCNF1, KCNJ11, KDM4C, KIAA2012, KIF26A, KLF9, KYNU, LAMTOR2, LCAT, LILRA6, LMOD2, LOC124901449, LOC124903317, LRRIQ4,
LTBP2, LYL1, LYPD1, MAP3K2, MBTPS1, MCU, MEIKIN, MEIS1, MEOX2, MESP1, MGAM, MICAL2, MINDY4B, MOV10L1, MPG, MPP1, MST1R, MT1M, MTG2, MUC6, MUTYH, MYH15, MYLK2, NAA38, NANOGNB,
NAT2, NDUFA5, NOL6, NPAP1, NPIPA7, NPIPB6, NPNT, NRSN1, NUTM2G, NXF3, NXPH3, OAS1, OGN, OPRM1, OR11G2, OR2AG2, OR4D9, OR52H1, PATL2, PDYN, PDZRN4, PHLDA3, PITX2, PLB1, PLEKHA1,
PMCH, POGK, PPP2R5B, PPP3CA, PRH1-TAS2R14, PRKAB1, PRMT1, PRR15L, PSPN, PTGIR, PTGS1, PZP, RANBP3L, RASSF6, RBM24, RGS20, RIMBP2, RIN1, RNASE9, RNF167, ROBO4, RPL11, RSF1, S100B, SCARF1,
SCIN, SCLT1, SCN2B, SCNN1D, SDR9C7, SEMG1, SEPTIN12, SERPINB8, SERPIND1, SLC2A9, SLC31A2, SLC60A1, SLC6A7, SLC7A9, SMIM13, SMIM38, SNX1, SOX30, SP100, SPI1, SPSB2, SPX, SULT1A2, SUPT20HL1, SYNM,
TBC1D3L, TBX22, TDRD1, TENT5D, TGM1, TIMD4, TINAGL1, TM4SF20, TMBIM4, TMED6, TMEM121, TMEM132E, TMEM176B, TMEM26, TMEM53, TMIGD3, TMPRSS4, TMPRSS6, TPPP3, TRPV3, TULP1, TYMP, UMODL1, UNCX, UPK3BL2,
VGF, WBP1, WFDC1, XK, ZCCHC24, ZGLP1, ZNF177, ZNF222, ZNF470, ZNF784, ZNF800
